# CB-16-SY72_1uM (part 2 of 2)

Organism: Homo sapiens
Source: Harmonizome dataset NIBR DRUG-seq U2OS MoA Box Gene Expression Profiles
Set type: drug perturbation
Association: gene-drug perturbation associations by differential expression of gene following drug perturbation
Measurement: gene expression by RNA-seq

Dose=1uM, Halofuginone, glutamyl-prolyl-tRNA synthetase inhibitor targeting EPRS1 (Novartis, 456390)

Increased expression, continued:
WHR1, PPP1R21, GAS2L3, RGS2, ABCD4, MSANTD2, ESF1, ZNF16, NAIF1, ATP6V0E1, USP42, CNOT4, POLGARF, UTP4, RAB39B, CCDC18, PRSS27, MED30, SLC35B3, ZFR, FBRSL1, GCFC2, UBR1, CRELD2, KCNQ1,
GCLC, SNIP1, TAMM41, BRIX1, PAXIP1, FAM174A, PSMA3, AOC2, CACTIN, RLF, MKLN1, GK, ACTR10, PICALM, SPCS1, R3HDM4, TMEM185B, DHRS12, SCMH1, IDH3A, SON, MSX1, HDX, CKS1B, ZUP1,
APPBP2, POGLUT1, SRC, APOM, DPF3, SKIL, ANKRD12, PTX3, FAM193A, JMJD6, KIF18A, MAPKAPK5, SLC9A5, CDK10, SLC43A2, CFLAR, KATNA1, DHX40, LATS2, FGFR1OP2, ATF7IP, SNRPG, SEPTIN10, DRC3, C12orf60,
MNAT1, NBPF10, CAPN7, OAZ3, CWF19L2, BMP5, RPRD1B, C14orf119, PPRC1, LIG4, CDK4, MFSD11, DYRK1B, LINS1, RWDD4, LYG1, SIX4, MSRA, ING3, PHACTR4, DHRS7B, MAP4K5, BBC3, SMOX, NPPC,
CCNI

Decreased expression (1932):
RPS10, RPS3, RPS11, RPS15, PRDX1, RPL18A, KRT81, RPL18, RPS17, COX8A, CCDC167, TMSB4X, RPL7A, TUBB, PAFAH1B3, RPL35, CENPM, TUBA1B, NME1-NME2, RPL34, ELOB, TUBB4B, TUBA3C, FBL, RPL23,
RABAC1, PDLIM1, PGK1, CISD3, CRYAB, VPS72, LSM7, IMPDH2, HSPB1, LAGE3, RPS23, RPS4X, PCLAF, HSPA1A, VPS28, RPL27A, ATOX1, TUBG1, RRM2, NDUFA3, CENPX, MAGED1, REXO2, RPL11, FXYD5,
CARHSP1, RPS8, SAC3D1, ATP5MC1, TWF2, SDF2L1, RPS14, RPL29, ARPC1B, ANAPC11, POLR2J, CBX2, MPST, GSTM4, PDXK, TMEM160, MTHFD1, RTL8C, JPT1, RPL23A, MRPS34, STEAP3, RPS29, FDXR, EEF1A1,
PDZD2, RPL31, HSPA8, CDCA3, RPL41, RPLP2, TSPO, AP2M1, PTRHD1, SNRPC, TK1, MRPL57, XRCC6, CDT1, TRAPPC1, RPS28, RPL8, HAPLN1, POLR2E, PHPT1, SERPINH1, MCM5, KRT75, TFDP1, MYDGF,
RPS13, TUBA1C, S100A11, SSC4D, MVP, ID1, POLR2F, SIVA1, PRPF19, UBA52, TACC3, TEDC2, NDUFAF8, FADS2, MRPS25, P4HA2, LDHB, SDC1, NDUFB9, PTMA, PGP, TPM1, MVB12A, NDN, TYMS,
NPC2, MRPL14, MXD3, ECH1, MFAP2, SYNGR1, COX5B, PARK7, CRIP2, SNRPB, DNAJA1, NME3, MRPS26, GAMT, RPLP0, CKAP4, AHSA1, CLPTM1L, TMED9, VKORC1, LGALS3BP, MCM3, PLOD1, NDUFV1, RBP1,
CCND1, MRPL41, NTHL1, DCTPP1, MMACHC, POLR3K, CCT3, MAP4, TUBA1A, GPX1, RNPEP, NNMT, SF3B5, LAMTOR4, PPP1CA, MAGED2, NDRG3, USP5, PDLIM7, MCM6, C19orf33, TUBB6, COMMD4, RBFA, UQCC3,
AP1S1, HNRNPA1, NCAPH2, MYEOV, UBL4A, DHCR7, GSDMD, PSMB5, HMGA1, DTYMK, LRIG1, ZDHHC12, POTEF, BMP4, NRM, PRDX2, MPG, CYB5A, LRRC20, TRAP1, GINS2, EIF5AL1, DAG1, METRN, HSP90AB1,
EIF4EBP1, WDR18, EDN2, GPC1, CNPY4, CLMB, FSTL1, NDUFA8, TMEM37, TGM2, HSPD1, SRMS, KDM1A, NR2F6, RNF187, NUBP2, PEBP1, THY1, SCRN2, EXOSC5, NONO, MICOS13, TMEM109, PSRC1, AP2S1,
IPO4, HDGFL2, DBNL, TBCB, C1orf198, A1BG, LSM10, ERI3, LOXL1, STMN1, BCL7C, OBSL1, QPRT, NUP62, RBM14-RBM4, IMPDH1, NAA38, ARL4C, METTL26, PLPP2, SUMO2, FHOD1, LAMTOR2, ACOD1, NDUFB10,
DNPH1, RPL37A, P3H4, MRPL17, SNRNP25, SCD, JPT2, CYBC1, LAYN, UQCR10, ARL2, FES, PCBD1, DPM3, MICOS10, MIIP, RTL8A, CTDSPL, DDX54, CERCAM, CST3, CRTAP, TIMCC, POLD1, TMEM223,
CCDC80, COX6B1, AK5, CAVIN1, DNAJB1, MRPL34, CBR1, RPS5, NUDT8, RPL17-C18orf32, SNRPN, SYTL3, RPS26, MAGED4B, DIPK1B, ZNF32, BOP1, DPYSL3, POLRMT, SERPINB6, PKM, RPL39, ARF5, PPM1F, CDCA4,
APEX1, IDH2, C12orf57, OLFML3, TXNL4A, KEAP1, AMIGO2, MMP24, RPS16, POMGNT2, CYB5R3, TGFB1I1, NES, PTGES2, NCKIPSD, MYL9, PAQR4, POP7, PSMG4, RPUSD1, RPL28, RPLP1, ATP5F1D, FIBCD1, VIM,
CLEC11A, COA3, TMED4, TXNRD1, DBI, GSTK1, HACD3, AIFM2, CKLF, LSM2, CAMK2G, VOPP1, DHPS, TRIM16, TBCD, FXYD6-FXYD2, DHCR24, PLCXD1, TNNT1, TNNI3, HMOX2, DGCR6L, ANP32A, BRK1, IGFBP6,
HCFC1R1, PIKFYVE, P4HB, UBAC1, POLR3H, ZNHIT1, CIAO1, ECI2, SEPHS1, HIGD2A, FEN1, UQCR11, EEF1D, P3H3, LPCAT4, CUEDC2, PTPN18, UBTF, RASSF7, GRHPR, F2R, DGCR8, PACSIN3, C6orf15, TUFM,
TMEM219, TECR, NDUFB7, ARPC1A, SSNA1, NDUFS2, CALB2, SLC25A37, SAMM50, RAB34, COMMD9, C11orf68, RPL5, RBM3, PPP4C, DDIT4, GAS2L1, GNB1L, FOXP1, NT5DC2, RUSC1, NEURL1B, PINK1, S100A4, POC1A,
C22orf39, MGST3, TPI1, FAM114A1, RPL7, APEX2, VDAC3, CTSL, MCM7, PARD6G, MAN1B1, POFUT1, THAP11, TMEM97, RPS18, MAP4K2, ARPC5, KXD1, RUVBL1, NF2, POLR1A, GAPDH, GPRC5A, LGALS1, RANBP1,
CINP, CXCL14, ANXA6, SH3D19, FASN, CDC123, MBOAT7, SUPT5H, TCF19, AKR7A2, LARP6, NUCB1, MIMS2, RPL30, PRAME, IGFBP5, NSD2, UBE2L3, LSM4, SLPI, AGTRAP, ANP32B, ICMT, ENO1, PHGDH,
NENF, TACR1, NME4, ZNF90, THOC6, LHPP, B3GAT3, NPM3, PXMP4, FKBP1A, RPS15A, POP5, AKIP1, DBN1, TNNT2, CALM3, NMU, EIF2S3, ACKR3, SLC22A17, HYAL2, KCNJ3, MELK, NEDD8, ZMYM3,
HAX1, AHNAK2, CYB561D2, OGFR, SERBP1, ROGDI, APLP1, B4GALNT4, NEK6, ACTG1, CAV1, RPL3, GLI2, CDA, ATP5F1A, RECQL4, EHBP1L1, C1orf53, HSD17B10, YIF1B, SZRD1, THAP7, FXN, IFT22, CCDC9B,
PFDN1, MOGS, MANEAL, NINJ1, TPGS2, RPL21, OST4, EIF4E2, FDPS, ELAC2, IRS1, FUS, ANKRD39, BABAM1, CD320, GPS1, CMTM3, PTOV1, MYBL2, PDPN, STARD7, ZNF749, PRRX2, NOP53, RPL37,
DNPEP, MMP14, TXNRD2, MAPK12, PFKM, PGM1, VCP, EI24, MZT2B, LDHA, PCOLCE, ARLN, NIBAN2, JPH3, ERG28, SCO2, SOX12, RNASEH2C, LPCAT1, SCARA3, LMNB1, SLC33A2, ATP5MC3, RPS24, PPDPF,
CLPP, PHLDA3, PCBP4, LOC112694756, NIPSNAP1, DYSF, PYCR1, PRPF31, MKI67, PHB2, TUBB2B, NOL3, EEF2, PFKL, MZT2A, MFSD2B, PDIA4, CMBL, GALNT17, URGCP-MRPS24, STX10, HAUS7, ST3GAL2, PARVB, PTK7,
MARCKSL1, NEIL2, ABHD14B, SALL2, TMEM9, NAP1L1, TNFRSF1A, MUSK, GALK1, HERC2, FIS1, IL18, GNAI2, ACOT7, LY6E, NHP2, HNRNPAB, L1CAM, GAS6, SNU13, CCT7, MPZL1, CALR, CDCA5, AP1M1,
CTSB, ACTN1, MRPL4, MPRIP, ARHGEF39, TMSB10, CPA4, HSPE1, UBE2C, PFN2, GLB1, MRPS11, FOXS1, SNX17, HNRNPA0, P3H1, IMPA2, TSR3, ASAH1, TPGS1, BCKDK, RAN, PDIA6, CNN2, TAGLN,
URM1, PPP2R1A, PDK2, NELFB, TGM1, S100A2, ANAPC15, MOV10, RPP21, DHRS4, GTF3C5, MLEC, RPN1, FARSA, C8orf82, SLC25A1, SLC27A5, BRD3OS, TKT, TTLL12, KRTAP2-3, CHCHD5, SNX21, CLDN4, CDKN2C,
SUMF2, HINT2, FUCA2, TAF6, TOMM7, BEX3, NPRL2, PMEPA1, POLA2, STMP1, TSEN34, TROAP, JTB, PLCB3, FSCN1, RPS21, FOXM1, TMEM177, HINT1, NFIB, KIAA0930, MYL2, PARP1, CSE1L, LAPTM4B,
TSPAN17, TMEM238, SMAD3, SNRPD2, SRPX, NDUFS3, MCRS1, PRXL2B, JMJD7-PLA2G4B, SERPING1, IDH1, PAPSS1, COX6A1, TNRC18, TMSB15B, PRPF8, SLC29A1, TLN1, LMNB2, B4GAT1, RPL32, TRIM56, BRAT1, CD151, GEMIN4,
NAXE, TXNDC5, MRPL12, ALKBH7, GTPBP3, SLC25A10, TMEM106C, IFI27L1, SMAD6, ALDH1B1, NREP, TSKU, MVD, NCAM1, KCTD14, HSPBP1, RTN4R, ATP5MC2, SLC27A4, LAS1L, SDHAF2, WFS1, C1orf35, MRPL16, DLL3,
CMTM7, MYL6, SHISA5, YDJC, RACK1, DCBLD1, KLHDC3, EHD4, SPAG5, MED25, BRI3BP, MSMO1, ZSCAN2, C19orf53, FOXO6, SPPL2A, RRP36, NOL12, SNX5, TRMT112, DNAJC9, SEMA7A, GMPPA, ARPIN-AP3S2, CENPB,
COX14, CSK, TNS3, CD81, PDLIM4, AHNAK, UCP2, MYPOP, KDELR3, RPL13A, ZNF71, BOK, GM2A, NIN, TRAF7, SSBP4, CENPT, BOLA2B, ANXA11, UBL7, SNRPA, BCL2L1, TRMT2A, CAPNS1, FAM89B,
FRMD8, KLK6, ZC3HAV1, NDUFA2, SMARCB1, WDR76, CTPS1, CLNS1A, TBC1D9B, CTXN1, PCBP1, PRMT2, TMEM250, EHD2, STRA6, GSN, UNC119, MRPS2, TTF2, ALKBH4, FOLR2, E4F1, RAB8A, FAM20C, INTS10,
AURKAIP1, CCM2, TP73, DTD1, DTX2, HRCT1, SMARCA4, APMAP, GNAZ, MID1IP1, SHMT2, NME1, PDE4A, ISG15, RPL15, ANXA8L1, STK25, TAGLN2, S100A6, MARVELD1, NUCKS1, TEX264, WNT6, DCPS, TMEM141,
C1QTNF2, HNRNPD, CLSPN, RGS19, SUV39H1, RCC1, SDC3, ARHGEF1, RAC2, ZNF581, THEM6, SOAT2, TRIM28, PIMREG, CAMK1, GPT2, KANK2, FBXO44, GPX8, TIPE1, LASP1, DDOST, LINC02762, NDUFS5, INO80E,
HRAS, CDIPT, ITGAE, DOK1, E2F1, CERK, RPL22L1, PUSL1, SPARC, UCK2, NPDC1, TBC1D14, UQCC2, PSMG3, SLC19A1, RAB26, TIMM8B, UXT, RPS7, RPS27L, C1QL1, LOXL2, ANAPC5, FZD2, DPP3,
TBC1D24, PXMP2, CBX7, RPL27, CNFN, NAE1, THAP4, ADA, TAF11, RPL36, JOSD2, SPATC1L, TCF7L1, LYPD6, RAB7B, NCF2, SAMD1, S100A10, AIG1, MRPL55, MAGEF1, MSRB1, SLC12A9, SPC25, SCRIB,
SAFB, MEA1, RPS9, UBE2D4, OPLAH, EBPL, ERBB2, FSD1, ARHGAP1, SOX4, PRIM1, C9orf78, ZNF74, NBEAL2, CPNE2, CHAC1, CSKMT, CARM1, FANCA, NUDT5, ARL3, LMAN2, PGRMC2, SH3RF3, POLD2,
TMPO, TKFC, EPS8L2, CNPY3, MMP2, HDDC2, MAST4, VAMP8, GPC4, BRICD5, NAT14, FAM47E-STBD1, CD99, HMX2, PHLDB2, TRABD, NUDT1, BCAT2, KNOP1, RPS19, CHTF18, HILPDA, GTSE1, GDI2, TMEM256,
TCOF1, NCAPD3, DDTL, ABHD4, SLC25A15, TIMM13, KLF13, SYNJ2BP, LARP1, CXXC5, TMEM98, LAMA5, RPL14, DNMT1, MISP, DUS2, TLCD3A, COMMD7, DSN1, CDC45, ACTR1A, EBNA1BP2, C19orf12, MAB21L4, FAM120C,
NDUFB2, CENPV, KCNC4, TMEM54, TMEM271, ATP6V1F, KCNMA1, AP4M1, SPC24, DEPP1, VANGL1, SF3B2, KIF20A, AURKB, TIMELESS, PLXND1, GSTO2, ECHS1, USF2, ZNF593, DEXI, FLOT2, ALDH16A1, CDK5, PHLDB1,
SREBF1, ZNF668, GUK1, CPSF1, RTL10, CD70, HDGF, CDC42, POLR2H, CALU, INHBA, CXXC1, SEC13, MESD, DEF8, CD9, ADD1, B4GALNT1, EDF1, NXN, RHOC, MN1, UBE2L6, PXDN, KCTD15,
CHST14, IL10RB, MAVS, ZDHHC24, ABCF3, TIGD5, CDC6, UBA1, RTKN, ABCF2, PTGFRN, EPHB6, ERH, KIF20B, EPDR1, SCAND1, NCBP2AS2, TRIB3, NT5C3B, ARSI, ID3, OSBPL5, POLR2I, NDST1, PSMC3,
OXLD1, HMCES, CYB5B, UQCRQ, EZHIP, SEPTIN5, EDARADD, LDOC1, RNF216, NDUFAF3, MTFP1, ELAVL1, PROCR, VAMP3, KATNB1, NUDT2, RPL36A-HNRNPH2, KAT2A, MRPS18B, SPSB2, TCEA2, JMJD8, FASTKD4, TMEM179B, TUSC1,
LMF2, TRIP10, FHL2, SAPCD2, CCDC142, VDAC1, SPTB, PIDD1, HAPLN3, CENPO, DKC1, CTSH, SLC29A2, CTSC, TAC4, ANKRD13D, DPYSL2, HAUS8, PPP1R14B, MOB3B, HMBS, NUDC, EIF6, FAU, IFITM2,
CYTL1, FKBP4, KIF18B, CTU1, COMTD1, CPSF4, PBK, APRT, PYCR3, PALM, ISOC2, ABLIM1, APOBEC3C, EXTL3, ALDH3B1, VPS25, CITED2, GUCD1, CCNO, PRR5L, WWOX, IGSF9, CBX1, SNUPN, POLR2L,
SLC2A4RG, MDK, ITGA3, ANTKMT, SPATA33, TTYH1, OXA1L, TUBA4A, COL4A2, COQ4, TPST2, TMA7, ADORA1, HR, SDC2, RPS25, SPOUT1, SRD5A1, SSR2, COMMD6, GEMIN6, IFI27L2, STUB1, RARRES2, ITPKA,
PMPCA, CBX3, ZNF404, FDFT1, CA12, CDK2AP2, CALM2, SELENOH, MTLN, DUSP9, SH3BP4, IRF2BPL, RNASE12, NCOR2, INF2, DEGS1, FANCG, TMEM69, TRADD, DALRD3, MRPL52, NDUFS8, ACTN4, PRKCSH, VPS35,
SPACA6, NCAPG, ADRM1, MED11, HNRNPA3, PTMS, CHST3, AGPAT2, SPEG, UBE2I, ANKRD52, CHST12, INTS1, RHOBTB3, VPS26B, HMGB1, RPS19BP1, BATF3, TSTD1, RPSA, MED24, DNAJC5, MCM4, ZFPL1, NADSYN1,
SLC7A5, HDLBP, METTL17, C1QBP, C1orf174, ADI1, HAUS4, MYBBP1A, DDX41, NDUFA7, ABHD14A, SMARCD1, IGF1R, YWHAE, PPM1M, CCDC107, MTG1, SIRPA, ANKRD9, LRPAP1, NCAPD2, DMKN, BORCS5, FAM50A, UNG,
SSR3, GXYLT2, FAM168A, CHID1, QTGAL, PSMC5, GNPTAB, CSNK1E, WRAP73, ZNF83, PRAG1, PNKD, CHCHD6, FAM171A1, CHST6, SCAP, KPNB1, CIAO2A, RPS20, SSH1, MEX3A, ALDOC, C2orf68, NACC2, GTF3C1,
ATP5MF, MT1X, DOCK2, TMEM53, DAZAP1, RNPS1, WDR3, FUOM, ZBTB42, CHAF1A, PCYT2, SDF2, FADD, FANCF, MGMT, PNPLA6, PLAC9, HDHD5, WDR54, MRPL13, MYO9B, PGAM4, COL4A1, SIPA1, BLOC1S1,
CCNQ, NOP56, PLAT, CCDC3, NFE2L1, TNS1, RCCD1, ADAR, CSNK1G2, ADAMTS12, PPP1CC, PDGFC, FAM120A, CDC20, TOR2A, NUDT22, TUSC2, PRR5, SCARB1, HSDL1, ZFP64, HNRNPF, IQSEC2, CCNJL, SELENON,
EIF3L, PCDHGA1, SNRNP200, AMOTL1, MRM2, COPS6, ZBTB45, DHRS13, TWIST2, DNM1, PARP2, ZWINT, MDH2, TBC1D5, PJA1, TBL3, NRSN2, RPL12, RNF144A, SAMD11, RPUSD3, WDR5, PMM1, EMB, ALAD,
EIF2AK2, ACO1, ETFB, COA1, PPM1G, CCDC28B, LIMCH1, ETHE1, DNASE2, DDX17, MRPL48, PLAUR, ALPP, MRPL43, CIB1, THYN1, RRP7A, RNF138, DENND10, TRIM7, LRRC45, NUDT18, RHOF, APOL1, NPM1,
ECSIT, WNT5B, ROMO1, TMED3, RHOG, GIPC1, VSIG10, NDUFS6, CORO1B, PML, PLCD1, NUTF2, ZCCHC17, MSTO1, GOT2, LRRC14, PLP2, CCDC51, RASSF4, WIPF1, SIX5, RTL8B, F12, TTI1, MRPL20,
EPB41L1, MLF2, IFITM3, URI1, PPIC, CDCA7L, FAAP20, GNB5, RABL6, UQCRH, SARS2, CKB, HAGHL, ATL3, RPS12, PPT2, RPS27, MTHFD2, PCYOX1, KCTD17, SH3BGRL, ALDH3A2, YWHAH, RFC4, ZNF599,
TRIOBP, RIPOR2, DKK3, HSH2D, PWWP3A, SIGIRR, HACL2, RAB40C, MGAT5, RIMS3, ABHD15, ALKBH5, SNTA1, C1orf216, SYTL1, STARD8, SOX9, RIN1, C1QTNF12, RIPOR1, SNPH, GIT1, PYM1, MAP1B, MYRF,
EVL, EDEM2, TP53I3, EFHD2, KCNN4, TCFL5, BDH1, EML3, C19orf81, PPP1R26, TIMP1, CS, TXN2, HSPB2, PKMYT1, MRPL23, PRICKLE2, COL5A1, WNT11, TIMP2, PRMT2IP, TOR3A, NSDHL, ZBED11, MRM1,
HADH, LMCD1, MRC2, PDCD2, MED22, SLBP, CCDC74B, SORBS3, ENDOD1, SMAGP, BACE2, C16orf95, PRKDC, ABI3, KRT14, EFTUD2, SPRYD4, TTC39C, RPL10A, NFS1, AGAP3, FKBP1C, LRRC75B, PARVG, SEPTIN9,
NAP1L4, LDLRAP1, CNN3, TRIB2, CZIB, ELFN1, TOMM5, RNF26, SFXN2, ZNF544, RXRA, SMARCC2, RBBP4, NSG1, HENMT1, VEGFB, RAP2B, LZTS1, MFAP5, LBHD1, RAI14, INTS5, DCBLD2, B3GALT6, FST,
ENC1, ARRB1, RPL35A, C1orf122, RNPEPL1, PAX5, AP2A1, RIOX1, ADCK5, CAPZA1, DSCC1, TOP1MT, ALDH7A1, C1D, TOMM22, MACF1, STRADA, WDR4, BIRC7, EPHB4, RCAN3, TGFB2, MYD88, ANP32E, ARRB2,
MRPS7, DNAAF5, C15orf61, RAB43, BRCA1, PPP5C, SLC35D2, EEPD1, TPTEP2-CSNK1E, SACK1H, CCND3, RAD54L, DDX24, CORO2A, ENHO, CBX6, PACS2, CASTOR1, FBXO2, IRAK1, NFIA, SCX, SDHAF3, ELOVL1, FTO,
ADGRD1, STOML2, INTS11, ENDOG, SYT17, METAP1, LFNG, HS1BP3, DDB1, FGF21, MBTPS1, ANO10, VARS2, MRPL49, EVA1A, GSDME, ARF3, PLAU, TP53I11, REX1BD, FANCD2, PRR11, SRI, ARHGEF10L, SEPTIN3,
ANAPC16, REEP2, MRPS23, SCARB2, PYDC1, LIX1L, RRP1B, FGD1, DCHS1, TUB, SPRYD3, DDX19A, PTRH1, GNA12, CCBE1, TGFB1, PLCE1, CRLF1, CCS, BID, CIAPIN1, TMSB15C, ALKBH2, CHAF1B, C4orf46,
HIRIP3, STAB1, USB1, PRR36, PCNA, MINDY4, S100PBP, TAB1, PPP3CA, PIANP, SF3B3, KISS1, JRK, FNDC10, MRPS16, NDUFA9, RNF135, CUEDC1, CCT8, FTSJ1, RTN3, MAT2A, PDF, LRRC3, CDK5RAP3,
TMCO4, SHMT1, TSEN54, NAPRT, CYB561A3, PLEKHG4B, DYNLT1, EXOSC7, TRPC4AP, TLNRD1, FBLN1, UNC45A, SLC25A6, CTNNBIP1, SYNPO, SMYD5, SRSF9, NDRG2, ZMYND8, TRIM26, SF3B4, NAA40, BIRC5, FUZ, PDK3,
RPL38, PTPRA, CKS2, AEBP1, SMIM12, CHAMP1, LRRN1, TTYH3, DDX56, PDIA5, CCDC127, TAF15, JDP2, SEL1L3, FLYWCH1, MT2A, WWC3, KIF2C, TCP11L1, OAZ1, S100A9, ANXA2, PEMT, FOXK1, PRMT6,
CCDC34, TMEM255B, SH3BP5, BCL7A, OGDHL, PLSCR3, GPR39, CTSZ, COL16A1, ZNF704, PHETA2, KHK, CAPN2, SEPTIN11, NRBP2, DPYSL5, MYH10, ZCCHC24, ENG, TMEM115, DDB2, PRMT7, BEST1, CCNA2, NME6,
MED16, NAGLU, CEBPZOS, CHMP6, ST3GAL4, RAB11FIP1, ESPL1, DROSHA, JADE1, COG8, PSAT1, CAP1, DHODH, SH3PXD2A, GTF3C2, HSD11B1L, TENM2, COLGALT1, NDUFV3, KHDC1, BABAM2, PAXX, HCFC1, MED6, RRM1,
TARBP2, RNF213, BLM, SYCE1L, WBP1L, NOD1, IER3, PPAN-P2RY11, BCL11A, ERGIC1, CYFIP2, RNASEH1, UBE2O, LTBP3, SMIM44, KCNIP3, BCAS4, TBC1D1, TMEM51, BCS1L, LDLRAD4, COQ8A, NCK2, ALDH1L1, DCP1B,
VPS16, SV2A, RSPO4, MRPL24, RNF4, JADE2, MANBA, SMIM29, RSL1D1, BMS1, COL1A1, FKBP2, MORF4L1, PRNP, SH3PXD2B, CYREN, CTBP1, SEC24C, BUB1B, EIF2B1, ACACA, EFNB3, EIF2AK4, PODNL1, CNNM3,
LMBR1, TRMU, MEAK7, SPSB4, GPX4, ECI1, SPSB3, FAR1, TYK2, ZNF185, RGS12, ACTR5, MAP3K6, DCLRE1B, TECPR1, LRRN2, FOXF2, KCNH3, CTCF, MOSPD3, INPP5J, MAD2L2, QSER1, RIOX2, AMPH,
NEIL3, COASY, SF3A2, NAGA, RETREG2, XRCC3, B9D2, SEC14L3, VKORC1L1, FBXL15, BIN1, MRPS21, MDFI, KDELR2, CDC16, MON1A, DPY19L1, CCDC71, SFXN5, NIPA1, MZF1, WDR46, PRELID1, RMI2, PCK2,
MAP2K2, NRGN, VASH1, CKAP2L, USP13, LOX, OGG1, SMPDL3B, NOLC1, D2HGDH, KRT8, FAH, HDAC11, LTBR, ZFYVE19, ATP6V0E2, UBE2G2, PITPNM1, OIP5, COLEC12, AP3M2, TRIR, CCDC102A, SNX33, PECR,
PON2, CHCHD1, NME2, TRIM25, MIEF2, AK4, ASIC1, CALCOCO2, NOL4L, DHRS4L2, PLD2, SOX18, HSPA1B, SLC2A10, MAP4K4, ADRA1B, GPC6, LACTB, ZC4H2, CCDC85B, PPP1R7, RAB11FIP4, TRIP13, LAMC3, C5orf46,
NOB1, GINS4, FLAD1, LNP1, CLDND2, TMEM147, FBXW5, TUBGCP3, ATP5ME, COL18A1, HMGN3, IFT140, ITGB4, ADCK2, ZNF467, RPS10-NUDT3, MRPL53, ARF1, MRPL11, SSR4, NYNRIN, GPR161, HNRNPUL1, RAMP2, SLC35B4,
CHPF, VPS51, NIPSNAP3A, TMEM161A, FAM217B, EMID1, AIFM1, HEBP1, FLNA, CSTF2, TMPRSS3, CHCHD2, SRR, PSMC2, TRIM73, ZNF174, NEFL, GSTO1, ZNF302, SPATA20, NAB2, TCF7L2, NUDT14, WIPI2, DUT,
LIAS, MGAT4B, CASP4, GNPDA1, NBEAL1, MGST1, REPS1

Link: https://pubchem.ncbi.nlm.nih.gov/compound/456390
